# GATA2 (DataSet_03_101)

Organism: Homo sapiens
Source: KnockTF
Method: differential expression after knockdown or knockout of a transcription factor or cofactor; direction is not given

Most changed genes, in the source's order (500):
IGFBP5, SLPI, STAB2, CCL21, SLC16A6, CYP1B1, NEO1, IL33, FBLN5, ADAMTS5, B3GALT2, TGFB2, PSG1, QRFPR, GFRA1, VCAN, CATSPERB, PLCE1, CCL2, SMOC1, RANBP3L, ICAM1, ANTXR1, RASSF2, TC2N,
PDE7B, MIR3679, LOC100129034, ADAM12, POSTN, DRAM1, CCL20, MMP1, CASP1, TGFB3, CETP, GBP1, MIR193A, LY96, PAG1, LTB, MIR197, RRAGD, NCOA4, TCTN3, SLC2A12, SLCO2B1, LYVE1, MIR4262, HSPA4L,
TMEM87B, GXYLT1, SLC6A15, MIR222, EGLN3, TMEM154, EML1, TMTC1, SDC2, MIR3945, TLR4, MIR3153, RMRP, CXCR4, TTLL12, MIR503, EPSTI1, LOC440028, CARD17P, PSAT1, TNXB, HEY1, DPEP2, LIPG, GCH1,
DRC11, MIR885, SNAPC1, IFITM4P, SLC44A2, IL6, NID2, SEL1L3, CCDC80, GNS, LOC100129550, COL8A1, PLSCR4, GDF15, NR4A2, GJA4, KCNN3, FOSB, CCNA1, RARRES2, ERMP1, FOXF1, STC2, MIR4290, PSG3,
MAGEH1, ADAMTS3, KCND2, AP2A1, S1PR3, VLDLR, PSG7, ITGA2, HSPB8, KCNIP1, PRRG4, SNORA71A, STXBP6, DTX1, EHD3, HRCT1, HOXD10, IRF8, GPR183, FOS, SMAD6, FGL2, RNU4ATAC, OSMR, MIR4313,
H2BC21, SLC43A2, TWIST2, GPX8, DPP4, MYL9, TRIB2, SERPINE1, TMEM100, HOMER1, HSBP1L1, ABCA3, SNORD115-24, SNORD114-17, TANC2, IFI30, LAMB2P1, ACTR3B, PPME1, TPM1, SENP3, GBP4, CXADR, EFNB2, GFM1,
HSPG2, TMEM217, ACBD3, MIR4324, SERPINE2, PDK4, GABBR2, BRWD3, OR10G8, IL6R, THG1L, RIOK3, ATP1B1, FBN1, SULF1, HTR2B, VAMP3, GPX3, LOC90246, SMPDL3A, ITPR2, TEX13A, SNAR-F, PVR, NRP2,
PAIP2B, LYST, APLN, P4HA3, OGFRL1, GOLIM4, SHKBP1, MIR4323, NLK, TFPI2, MIR1282, ID2B, TBC1D8B, DYNC1I1, SNORD114-14, SPATA6, LGMN, NID1, MAN1A1, PLEKHA1, MAP3K2, BEX4, NOG, EDA2R, C3,
IFIT2, PSG8, CMTM8, UCN3, TGFB1, MIRLET7A1, DNAJC1, NGF, SPTLC3, CD68, VEGFA, CHTF8, ASNS, MIR3180-4, PCNA, DNAI3, PROCR, WNK4, MIR570, MIR711, HGS, NTN4, IRS2, PRUNE1, PCDHGB7,
GBP2, MYL2, PPP6R1, TSPYL5, ZNF608, SCPEP1, SGCE, CXCL2, SNORD41, MIRLET7A2, GLCE, SNORA71D, OIP5, REPS2, SORBS2, SLC16A13, MYCT1, GGT8P, HP, CNTLN, RNF152, FLRT3, PLA2G4A, ANGPTL4, PPIF,
ALDH1L2, C21orf91, PRKCA, TLR3, ROBO1, PTPRM, DOLK, MAF, ASF1A, CEACAM19, ZFHX3, TAGLN, MIB1, BST2, MAN1C1, LETM2, SLC39A6, IKBIP, MYOF, EPM2AIP1, RB1CC1, GDF3, TNFSF10, SNORA12, VWF,
CD14, SNORD18A, SEC24A, HTR1B, CACNA2D1, LRIG3, CYCSP52, LRCH2, NCAM1, H2BC10, CABYR, UBD, SHE, TOR1B, MAGEF1, TSPAN17, DNM3, SLC37A2, RAB3C, STK39, ARHGAP5, SIX2, CDIN1, RAB31, HSD17B2,
CLEC14A, RAB23, ACTR3C, CD93, CYP4V2, PPARGC1A, SNORD99, TTC3P1, EGR1, REV3L, FEZ1, BLTP2, PARD6G, SNORA23, P4HA1, SLC25A39, JMY, BCL2A1, CLIC2, CDS2, CHRNA1, MTMR10, BCL9, PGM2L1, ARSG,
RCN3, ANGPTL2, PGM2, TNFRSF11B, RAB33B, MAPK6, ITGA11, PSG11, PGAM4, SNRPA, PGM3, RTP4, MIR221, LOC730101, ABCA6, EDNRB, CA4, SLC45A4, ABI3BP, DDX3Y, ACE, BRMS1L, ATP11B, SLC29A1, DDB2,
ARHGEF10, ANKRD13C-DT, RSPH4A, TM7SF3, GBP3, ADAM9, SPNS2, PHLPP1, S100P, DOCK8, CYFIP2, TAS2R10, PLA1A, MIR3197, ATP8B1, LRRC40, PGAP6, UBL4B, TXNIP, AK5, MIR657, TMEM120A, CHST2, ARL15, RUNX1T1,
FZD9, MYLK2, EDC3, UNC5B, MIR3136, SAMHD1, IFIH1, A2M, MAP7D3, RPL23AP7, RC3H2, ENTREP1, SHISA2, RNF130, ZNF780B, MIR4282, SNORA71C, RYK, ADAM23, SMURF2, SLC16A7, CCND1, TFF3, ARHGAP18, STC1,
PLSCR1, BCL2, MAPRE3, ADAMTS9, KLRD1, MIR654, JUN, INTS6L, FAM114A1, MOCS3, GTF2IRD2P1, FAM3C, TSC22D2, TMF1, ST3GAL5, TMEM35A, NOC4L, TMEM11, MYO1D, SLCO3A1, TIGAR, ALCAM, UBA7, APOL6, BEX5,
ATF1, CDKN2D, PHTF2, GLIPR1, ACACB, OLFM1, LYSMD3, NALCN, CYP1A1, BNC2, ARL3, ZCCHC14, SCNN1B, QRICH2, CARNMT1, C12orf75, SNORA31, JAK3, TMEM14A, MIR134, CLUL1, GPR119, PSTPIP2, ENC1, CCDC91,
SEC63, LSM14A, ARID5B, PLOD2, CYP27A1, SLC25A37, PLAGL1, BEX2, H2BW4P, MIR3907, ZNF426, FST, DSG2, CARD16, NRIP1, ITGA1, CCN3, CPNE3, NUP153, H2BC14, ARL13B, PLPP2, LTBP2, BLOC1S2, HINT2,
SLC26A4, APOBEC3C, FRY, CETN3, MIR184, ANP32CP, IFT20, LOC100507334, CEACAM1, PIP4K2B, NOL11, TMEM185B, ITGA8, SLC35A4, RSL24D1, ARL6IP1, JMJD8, HCLS1, APOBEC3D, PPM1D, KAT2B, LOC285629, TOMM34, STEAP1, MORF4
